# BRD-K40735917

Organism: Homo sapiens
Source: Harmonizome dataset LINCS L1000 CMAP Chemical Perturbation Consensus Signatures
Set type: small molecule perturbation
Association: gene-small molecule associations by differential expression of gene following small molecule perturbation
Measurement: gene expression by L1000 assay

Increased expression (47):
- HS2ST1 (heparan sulfate 2-O-sulfotransferase 1)
- BACE2 (beta-secretase 2)
- AXIN1 (axin 1)
- SYNGR3 (synaptogyrin 3)
- CLDN14 (claudin 14)
- KIF1A (kinesin family member 1A)
- IL2RG (interleukin 2 receptor subunit gamma)
- IKZF1 (IKAROS family zinc finger 1)
- SMS (spermine synthase)
- PLPPR4 (phospholipid phosphatase related 4)
- ANKRD36 (ankyrin repeat domain 36)
- BIRC2 (baculoviral IAP repeat containing 2)
- DHRS7 (dehydrogenase/reductase 7)
- THSD7A (thrombospondin type 1 domain containing 7A)
- RPS4Y1 (ribosomal protein S4 Y-linked 1)
- DENND1C (DENN domain containing 1C)
- ERMAP (erythroblast membrane associated protein (Scianna blood group))
- PROX1 (prospero homeobox 1)
- TMEM53 (transmembrane protein 53)
- PCP4 (Purkinje cell protein 4)
- NUP210 (nucleoporin 210)
- ASPHD1 (aspartate beta-hydroxylase domain containing 1)
- BRD2 (bromodomain containing 2)
- XPO7 (exportin 7)
- NDST3 (N-deacetylase and N-sulfotransferase 3)
- BTF3P11 (basic transcription factor 3 pseudogene 11)
- DSP (desmoplakin)
- KCNK12 (potassium two pore domain channel subfamily K member 12)
- TUBB2B (tubulin beta 2B class IIb)
- MC1R (melanocortin 1 receptor)
- CDK6 (cyclin dependent kinase 6)
- STC1 (stanniocalcin 1)
- KCNH6 (potassium voltage-gated channel subfamily H member 6)
- CAMK2B (calcium/calmodulin dependent protein kinase II beta)
- UROD (uroporphyrinogen decarboxylase)
- CSNK2B (casein kinase 2 beta)
- CD7 (CD7 molecule)
- PRR14L (proline rich 14 like)
- UBE3B (ubiquitin protein ligase E3B)
- FECH (ferrochelatase)
- TPH1 (tryptophan hydroxylase 1)
- TSPO2 (translocator protein 2)
- HEPH (hephaestin)
- PTGS2 (prostaglandin-endoperoxide synthase 2)
- HMGN4 (high mobility group nucleosomal binding domain 4)
- DTNB (dystrobrevin beta)
- CARD9 (caspase recruitment domain family member 9)

Decreased expression (51):
PUF60, RUVBL1, LRRC36, SRC, SGCA, TNIK, NEB, CCL7, ZC2HC1C, MYOG, DNAJA3, WASHC4, DDX52, RYR1, DLEC1, SYNPO2L, STEAP4, PRPS1L1, ACVR2A, AGBL2, PPP1R3A, DNAI2, C11orf16, CYP2C18, STAT5B,
ZBBX, CYP4B1, DNAI4, TRDN, FOXO1, C3orf36, DNAH6, DNAAF1, CYFIP1, BTBD3, E2F8, PLAAT3, SZRD1, TYRO3, CSRP3, ARL2, XRCC6, TP53BP1, LRRC31, SPAG6, AGPAT4, NINJ2, PITPNB, SYNCRIP, IK,
ATF7IP2
